ZNF43 (DataSet_01_125)
Homo sapiens, KnockTF

Method: differential expression after knockdown or knockout of a transcription factor or cofactor; direction is not given

Most changed genes, in the source's order (499):
CXCL10, POSTN, MAP2, TGFB3, SCD, PHYHIPL, PRR16, HLA-DPA1, HEY1, DDAH1, SNTG1, CD248, HPSE, RAET1L, CCDC80, ALCAM, NLGN1, GBP4, SMOC2, TNC, RPS15, CST4, HLA-DRA, SI, CAV1,
NDRG1, DNAJA2, MMP1, ANGPTL2, RBM11, ELOVL4, RNF115, IFI30, HLA-DPB1, AHR, PAPSS2, SLFN5, TCP11L2, SLIT3, WARS1, ZNF385D, AP3M1, PMAIP1, PCDH11X, KCND2, IL1R1, CXADR, KLF10, DPH3, LEFTY2,
SFRP1, ARFGEF3, EPHA6, FAM156A, TMCO1, TC2N, TUBA1A, PDCL3, SHTN1, ABRACL, CDH11, MFSD6, RPS6KA5, NID1, CREB3L2, PCDH17, PTGER3, PRSS1, MRAP2, ARG2, NEDD9, TRPA1, IFI44L, L3MBTL3, ZDHHC20,
SLC41A2, ISLR, SERF1A, MAP1B, NDFIP2, F3, SNCA, F2R, SOX6, NAP1L1, RPL17, SLC16A1, NUDT21, SRGAP1, FRY, SAMD9L, FNBP1L, OR6K2, NPBWR2, CYP1B1, CREB3L1, TXNDC12, DENND11, KBTBD8, ODC1,
OLR1, SVBP, HAND1, CORO1A, RASL11B, EMP2, CPT1A, SLC25A33, SLC44A2, GBP3, PLPP3, IQCF1, CALB1, IL32, OSTCP1, LAMC1, PATJ, NEK7, ANKRD13A, PCYOX1, IFI44, OR5AK2, ZNF92, LRRC49, REEP1,
SCN7A, TIPARP, TNFRSF12A, FGL2, TENM1, MERTK, NUDT14, PCDH10, TFPI, AFF3, VANGL1, PPP1R3A, ENC1, CGNL1, KIF1B, NCEH1, AVPI1, CEP41, BTG3, DCN, FAM114A1, CCRL2, SYT11, CCDC50, REXO1L1P,
MC3R, MCAM, GBP1, ZNF271P, NKIRAS1, APLP2, GLCE, CASP4, HCP5, LARP1, KIF5C, MOSPD1, DLK1, H2BC5, AKR1C1, SNX10, MRPS35, UCP2, CTSL, TSC22D3, DPP3, PDE1C, LIG4, PRKAB2, ADAM19,
GINS1, NECAP1, GLIPR1, SYNDIG1, LOXL4, CD74, SECISBP2, ATP5MGL, NCKAP5, GALNT7, GPC3, DLG3, RNASE3, PDE4C, CXCL9, KHK, LSS, BTNL8, CACNB4, BLNK, CAPZA1, SERPINB8, FBN2, OR2AE1, SLCO1C1,
GNAI1, MAML3, GNG2, DPP10, RAB7A, BMAL2, PLA2G4A, SLC35F2, TAP1, PGM2L1, PPP6R3, MLEC, OR6Y1, TMSB10, PERP, DNAH14, CERCAM, OBP2B, KRTAP4-12, DDX18, NFIB, PSMB9, FOXG1, TAFA2, PSMB8,
LCLAT1, SLC35F3, LHFPL6, CCDC3, STYX, STMN3, RAB3A, ADAMTSL3, RNF152, RNFT2, FIGN, CD274, DOK5, COL12A1, C20orf96, SULT1B1, SDHD, SLC16A9, CAND1, FGD5, LOC348840, RAF1, OR4E2, BAG2, CYP2A6,
FBN1, NSG1, NLN, EPAS1, EFR3B, TTC39A, EDEM3, SLC23A2, ACTA2, CHPT1, OGFRL1, EPCAM, LGALS1, MR1, SLIRP, SLC6A19, RAB27B, CAV2, DPP4, NTAQ1, HAND2, NEXN, PAQR8, NIT2, SEC31B,
MBNL3, ADGRA2, OMD, SYPL1, PLEKHF2, SIRPA, ZNF532, NPY1R, ZNF615, NDUFB6, TTC19, LPP, IGFBP7, MYO1B, KCNJ2, BPNT1, TNFSF4, TMEM100, SIPA1L2, TSPAN33, CYP1A1, FRMD5, RPL6, EFNA4, SP4,
GCNT2, RRM2B, ZNF570, BACE2, CXCR4, RMI2, CKB, MMP8, PLAAT4, SPIRE1, SLC2A1, GARNL3, PRKAA2, LNX2, SEPTIN3, USP44, SLC31A1, MAL2, TRIM16, STAT1, AIG1, BOC, JUND, NFKBIZ, FDFT1,
LRP1B, SEMA4F, CHRM2, CBLL2, MAN2A1, CMTM6, TPMT, DECR1, TMEM98, GLT8D1, INMT, ZNF267, SPOCK1, RFESD, CYRIB, FLJ43826, IFRD1, SPIN1, MYCN, DCXR, DNAJC8, ZBTB5, KPNA5, FNTB, DPYD,
DUSP8, TMEM37, KIF21A, FOXRED2, PSD3, SFXN1, RBBP4, TOM1L1, HAS2, KLHDC8B, GDI1, ADGRG1, EOMES, POMK, ZDHHC13, KAT2B, BNIP3L, CTNNB1, SLC19A2, EHD4, RGMA, FAU, BMP4, PTPRJ, CEACAM1,
RPS4X, CTSS, SPDYE1, PPP2R2C, HSDL2, LANCL1, QTMAN, CFAP44, INSIG1, HAX1, DYNC1LI1, DOCK5, CHCHD1, NRBP2, APOC1P1, MRPL41, TSPAN12, CAPN2, ATP1B2, SCD5, C18orf21, PTPRE, MTHFR, WDFY1, SLC4A4,
TIPIN, IFI27L2, IFIT2, FAM86C1P, ZNF701, CLDN1, MARVELD1, SEC61A2, COL4A1, RASEF, RAP2A, DHCR7, PYROXD1, TMEM97, PTP4A2, DCK, NPR3, SESN3, ATP8A2, RPS15A, ANKRD39, TFRC, DOCK4, EIF4E, TBX3,
SPSB4, MYO1D, APOBR, LHFPL2, ADAMTS3, RAPGEF5, CHMP2A, SLC46A3, WWC1, FAIM, H1-0, H2BC21, OAF, MCL1, FUT8, TMEM62, POLB, SLC2A10, AMN1, TGFA, CHPF, PPM1N, CRYZ, UAP1, CCT2,
DEGS1, ATP10D, TMTC3, MAP3K3, TRIM21, SERPINB9, CLCN5, RNF125, ACLY, RHPN2, GPR160, MOXD1, IDO1, AGAP11, CAMK2D, SLC39A7, FSD1, RTRAF, MYOCD, SNX8, CCNB1IP1, OR51B4, NAV2, HMGCS1, ZNF616,
GALNT17, TAS2R16, CDKN1A, PREX2, GAS6, EBF1, HAPLN1, DCBLD2, ARPC5L, ELN, RHOB, ENPP4, NEU2, LOC440173, EEF1E1, STXBP1, PARD6B, LOC147727, RTTN, GLRX, SV2A, NDUFAB1, SATB2, GADD45G
